Ixazomib citrate_A549
Homo sapiens, Harmonizome dataset Tahoe Therapeutics Tahoe 100M Perturbation Atlas

Ixazomib citrate perturbation in A549 cell line (Tahoe Therapeutics)

Set type: drug perturbation
Association: gene-drug perturbation associations by differential expression of gene following drug perturbation
Measurement: gene expression by RNA-seq

Increased expression (100):
- HSP90AA1 (heat shock protein 90 alpha family class A member 1)
- SERPINE1 (serpin family E member 1)
- HSP90AB1 (heat shock protein 90 alpha family class B member 1)
- FTL (ferritin light chain)
- MT2A (metallothionein 2A)
- PABPC1 (poly(A) binding protein cytoplasmic 1)
- UBC (ubiquitin C)
- RPS6 (ribosomal protein S6)
- TOP2A (DNA topoisomerase II alpha)
- DGKD (diacylglycerol kinase delta)
- HSPD1 (heat shock protein family D (Hsp60) member 1)
- MT1X (metallothionein 1X)
- MSN (moesin)
- ZFP36 (ZFP36 zinc finger CCCH-type)
- PFN1 (profilin 1)
- PCBP2 (poly(rC) binding protein 2)
- NPM1 (nucleophosmin 1)
- RTN4 (reticulon 4)
- MYH9 (myosin heavy chain 9)
- UBA6 (ubiquitin like modifier activating enzyme 6)
- USP3 (ubiquitin specific peptidase 3)
- RPS3 (ribosomal protein S3)
- ADAM17 (ADAM metallopeptidase domain 17)
- TNIP1 (TNFAIP3 interacting protein 1)
- AXL (AXL receptor tyrosine kinase)
- RPS19 (ribosomal protein S19)
- HELZ (helicase with zinc finger)
- RB1CC1 (RB1 inducible coiled-coil 1)
- EIF4G2 (eukaryotic translation initiation factor 4 gamma 2)
- EEF1G (eukaryotic translation elongation factor 1 gamma)
- KTN1 (kinectin 1)
- NUP58 (nucleoporin 58)
- UBR5 (ubiquitin protein ligase E3 component n-recognin 5)
- RNF145 (ring finger protein 145)
- RBPJ (recombination signal binding protein for immunoglobulin kappa J region)
- PNN (pinin, desmosome associated protein)
- POTEF (POTE ankyrin domain family member F)
- RPL18 (ribosomal protein L18)
- LUC7L3 (LUC7 like 3 pre-mRNA splicing factor)
- BHLHE40 (basic helix-loop-helix family member e40)
- HSPA8 (heat shock protein family A (Hsp70) member 8)
- BNIP3L (BCL2 interacting protein 3 like)
- WDR43 (WD repeat domain 43)
- NAP1L1 (nucleosome assembly protein 1 like 1)
- VEZT (vezatin, adherens junctions transmembrane protein)
- KMT2E (lysine methyltransferase 2E (inactive))
- GOLGA4 (golgin A4)
- SPAG9 (sperm associated antigen 9)
- UBA2 (ubiquitin like modifier activating enzyme 2)
- ECPAS (Ecm29 proteasome adaptor and scaffold)
- USP47 (ubiquitin specific peptidase 47)
- ARL5B (ARF like GTPase 5B)
- PTMA (prothymosin alpha)
- RBM25 (RNA binding motif protein 25)
- TBK1 (TANK binding kinase 1)
- NAMPT (nicotinamide phosphoribosyltransferase)
- CLU (clusterin)
- HSPH1 (heat shock protein family H (Hsp110) member 1)
- PSME4 (proteasome activator subunit 4)
- CHD1 (chromodomain helicase DNA binding protein 1)
- CKAP5 (cytoskeleton associated protein 5)
- ECT2 (epithelial cell transforming 2)
- TFG (trafficking from ER to golgi regulator)
- ADAM9 (ADAM metallopeptidase domain 9)
- CDCA2 (cell division cycle associated 2)
- HNRNPDL (heterogeneous nuclear ribonucleoprotein D like)
- NUCKS1 (nuclear casein kinase and cyclin dependent kinase substrate 1)
- BIRC2 (baculoviral IAP repeat containing 2)
- TAPBP (TAP binding protein)
- ZFP36L1 (ZFP36 like 1 zinc finger CCCH-type)
- TPI1 (triosephosphate isomerase 1)
- RNASE1 (ribonuclease A family member 1, pancreatic)
- VMP1 (vacuole membrane protein 1)
- CORO1C (coronin 1C)
- HSPA1A (heat shock protein family A (Hsp70) member 1A)
- CCNL1 (cyclin L1)
- MKI67 (marker of proliferation Ki-67)
- CASC3 (CASC3 exon junction complex subunit)
- ATP13A3 (ATPase 13A3)
- HIF1A (hypoxia inducible factor 1 subunit alpha)
- RACK1 (receptor for activated C kinase 1)
- RASA2 (RAS p21 protein activator 2)
- LDHB (lactate dehydrogenase B)
- RPL7 (ribosomal protein L7)
- FOSL1 (FOS like 1, AP-1 transcription factor subunit)
- CENPF (centromere protein F)
- RPL11 (ribosomal protein L11)
- WAC (WW domain containing adaptor with coiled-coil)
- SIN3A (SIN3 transcription regulator family member A)
- ANLN (anillin, actin binding protein)
- COXFA4L3 (cytochrome c oxidase associated subunit FA4L3)
- SREK1 (splicing regulatory glutamic acid and lysine rich protein 1)
- NCKAP1 (NCK associated protein 1)
- PRKDC (protein kinase, DNA-activated, catalytic subunit)
- SSRP1 (structure specific recognition protein 1)
- EIF5AL1 (eukaryotic translation initiation factor 5A like 1)
- YBX1 (Y-box binding protein 1)
- SET (SET nuclear proto-oncogene)
- TMBIM6 (transmembrane BAX inhibitor motif containing 6)
- PSMD14 (proteasome 26S subunit, non-ATPase 14)

Decreased expression (100):
PDE4D, EFNA5, THSD4, IGFBP3, EGFR, ANXA2, ACTG1, RNF213, PITPNC1, PDE10A, SLC35F3, AHNAK, MDM2, CD55, MAML3, IGF1R, HSP90B1, EHBP1, NDRG1, MYO1E, ZBTB20, DOCK5, AUTS2, EXT1, HSPA5,
CA12, PARP14, KYNU, SP100, TNS3, GRB10, AHNAK2, RIGI, PTPRM, PAPPA, ANXA4, ALCAM, LIMCH1, RAI14, CSGALNACT1, PRKCA, TPT1, ZSWIM6, OSMR, ASPH, VIM, RAD51B, ATP1B1, SOD2, AGAP1,
IMMP2L, NCOA7, VCL, SEMA4B, SIPA1L3, SAMD4A, RRBP1, FNDC3B, HERC4, ZMYND8, ERN1, NFAT5, DUSP16, MACF1, ASAP1, TANC2, CUX1, LOXL2, RIN2, FBXO11, IQGAP1, SHANK2, STAT1, LPP, HMGA2,
ABTB3, DAPK1, KCNMA1, DIAPH2, MYO9A, ABCC3, PRKCE, ZC3H12C, SMAD3, SQSTM1, ZFHX3, NRG1, INTS6, GOLGB1, NPAS2, DCBLD2, GBE1, EPAS1, PLSCR1, GFPT1, KIRREL3, TTC28, SLCO1B3-SLCO1B7, RPH3AL, ST6GAL2
